Silenced gene: GTPBP10
Species: Homo sapiens
Database: CM4AI KOLF21J CRISPRi Gene Perturbation Atlas, Harmonizome

Up-regulated genes (247):
AACS AANAT ABCG4 ACOT12 ACP7 ACRBP ADRB2 ADTRP AGAP9 ALX4 ANPEP ANXA1 ANXA10 APBB3 ARHGEF33 ARL6 ARSF ART1 ASGR2 B3GNT3 BACC1 BMI1 BTNL2 C1orf146 C20orf144
CA9 CAMK2A CAMK2B CARD18 CCDC107 CCDC122 CCDC9B CCER2 CCR6 CD37 CDK16 CHADL CHI3L2 CHRNB4 CKMT1A CLCA4 CLCNKB CLEC1A CMPK2 CMTM5 CNEP1R1 COL20A1 COL9A2 COX4I2 CPN2
CSNK1G1 CSTA CXCL13 CXCR2 CYP17A1 CYP4F22 CYS1 DCST1 DDAH2 DEFB1 DENND6B DHRS11 DIS3L2 DKK1 DNAAF8 DNAJB13 DUOXA1 DUSP29 DYNAP EIF4E1B ENTREP1 EPPIN EPRS1 EXTL1 F11
FABP1 FAM167A FAM76A FAM86B2 FER1L6 FOXC2 FPR1 FYB2 GALR2 GET3 GET4 GGACT GJD3 GK5 GNG5 GOLGA6B GPHRA GPR55 GPR6 GPR75 GRK1 GYS2 H2BK1 H2BW2 H3-5
HBB HGD HLF IBSP IGSF22 IL12RB1 ITPRID1 KCNH3 KCNIP4 KCNK15 KCTD6 KIFC2 KISS1 L3MBTL4 LAMB3 LAMTOR2 LCNL1 LDLRAD3 LEP LHX6 LIN28B LIPJ LRRC47 LRRC4C LRRTM2
LY6G6D LYVE1 MAD1L1 MAFF MAP4 MARCOL MDM2 MISO1 MSC MSR1 MUSTN1 MXD1 MYL4 MYO16 NDRG1 NOX3 NPR3 NRROS NRSN1 NSG2 NTM NUDT3 NUTM2D OCEL1 OLAH
OR2F1 OR52A5 OR52E5 OR56A3 OTP PAPOLB PAX6 PCDHB6 PCDHB7 PDE6C PLA2G6 PLAUR PLB1 PLCH2 PMP2 PRKG1 PROX2 PTBP2 PTGER3 PTGFR RFPL2 RGPD8 RPL13A RPL28 RPL29
RPS2 RSPH6A S100A2 SCML4 SCN10A SELPLG SEMA6B SERINC4 SERPINA10 SERPIND1 SIM1 SLA SLC22A16 SLC24A1 SLC25A27 SLC25A6 SLC36A2 SLC37A2 SLC38A11 SLC51B SLC52A1 SLC9A3 SLITRK1 SLN SMIM24
SMIM31 SMU1 SPAM1 SPATA16 SPATA18 SPATA46 SPDYE10 SPESP1 SPMIP3 SPMIP9 SPRR2F SRP19 STAR TAS2R46 TBC1D3L TBX20 TENT5C TEX101 TGFB3 THEMIS2 TICAM1 TMED5 TMEM100 TMEM94 TMIGD2
TMT1A TNFSF9 TNRC6B TNS4 TPSB2 TRPC7 TTC12 TYRO3 UBE2L5 VCX WDR38 WNT9B WSB1 XCL1 YJU2B ZBED6 ZC3H6 ZFP28 ZNF132 ZNF433 ZNF503 ZNF547
